Set: Tolcapone_A-427
Species: Homo sapiens
Database: Harmonizome dataset Tahoe Therapeutics Tahoe 100M Perturbation Atlas
Description: Tolcapone perturbation in A-427 cell line (Tahoe Therapeutics)
Set type: drug perturbation
Association: gene-drug perturbation associations by differential expression of gene following drug perturbation
Measurement: gene expression by RNA-seq

Increased expression (100):
- AREG (amphiregulin)
- CELF2 (CUGBP Elav-like family member 2)
- HSP90AB1 (heat shock protein 90 alpha family class B member 1)
- SEMA3C (semaphorin 3C)
- PDE4D (phosphodiesterase 4D)
- ZSWIM6 (zinc finger SWIM-type containing 6)
- RPL19 (ribosomal protein L19)
- TENM3 (teneurin transmembrane protein 3)
- HIVEP2 (HIVEP zinc finger 2)
- PPP6R3 (protein phosphatase 6 regulatory subunit 3)
- NFAT5 (nuclear factor of activated T cells 5)
- SLC38A2 (solute carrier family 38 member 2)
- HDAC9 (histone deacetylase 9)
- TEAD1 (TEA domain transcription factor 1)
- PDGFC (platelet derived growth factor C)
- UAP1 (UDP-N-acetylglucosamine pyrophosphorylase 1)
- PCBP2 (poly(rC) binding protein 2)
- HERC4 (HECT and RLD domain containing E3 ubiquitin protein ligase 4)
- HMGA2 (high mobility group AT-hook 2)
- GSK3B (glycogen synthase kinase 3 beta)
- MED13L (mediator complex subunit 13L)
- INTS6 (integrator complex subunit 6)
- HNRNPA2B1 (heterogeneous nuclear ribonucleoprotein A2/B1)
- SPAG9 (sperm associated antigen 9)
- ITGB1 (integrin subunit beta 1)
- SLC2A3 (solute carrier family 2 member 3)
- SEMA3A (semaphorin 3A)
- PHC3 (polyhomeotic homolog 3)
- ERBB4 (erb-b2 receptor tyrosine kinase 4)
- TPI1 (triosephosphate isomerase 1)
- SETD5 (SET domain containing 5)
- HNRNPA1 (heterogeneous nuclear ribonucleoprotein A1)
- DST (dystonin)
- ZFAND3 (zinc finger AN1-type containing 3)
- SNCA (synuclein alpha)
- USP34 (ubiquitin specific peptidase 34)
- CCNL1 (cyclin L1)
- ETNK1 (ethanolamine kinase 1)
- EPHA6 (EPH receptor A6)
- IMMP2L (inner mitochondrial membrane peptidase subunit 2)
- MPG (N-methylpurine DNA glycosylase)
- ADGRG6 (adhesion G protein-coupled receptor G6)
- RERE (arginine-glutamic acid dipeptide repeats)
- RAPGEF6 (Rap guanine nucleotide exchange factor 6)
- USP9X (ubiquitin specific peptidase 9 X-linked)
- SFPQ (splicing factor proline and glutamine rich)
- SERTAD2 (SERTA domain containing 2)
- ERBIN (erbb2 interacting protein)
- CMIP (c-Maf inducing protein)
- MARCHF4 (membrane associated ring-CH-type finger 4)
- RPL3 (ribosomal protein L3)
- HUWE1 (HECT, UBA and WWE domain containing E3 ubiquitin protein ligase 1)
- ANKS1B (ankyrin repeat and sterile alpha motif domain containing 1B)
- DENND5A (DENN domain containing 5A)
- EFNA5 (ephrin A5)
- VMP1 (vacuole membrane protein 1)
- MSRB3 (methionine sulfoxide reductase B3)
- MMP12 (matrix metallopeptidase 12)
- ARID1B (AT-rich interaction domain 1B)
- ANKRD17 (ankyrin repeat domain 17)
- KDM5A (lysine demethylase 5A)
- CRIM1 (cysteine rich transmembrane BMP regulator 1)
- WNK1 (WNK lysine deficient protein kinase 1)
- OXR1 (oxidation resistance 1)
- NEK7 (NIMA related kinase 7)
- BIRC6 (baculoviral IAP repeat containing 6)
- RPS12 (ribosomal protein S12)
- EIF4G1 (eukaryotic translation initiation factor 4 gamma 1)
- LRBA (LPS responsive beige-like anchor protein)
- ZBTB20 (zinc finger and BTB domain containing 20)
- PUM1 (pumilio RNA binding family member 1)
- MEMO1 (mediator of cell motility 1)
- TPM3 (tropomyosin 3)
- TRIO (trio Rho guanine nucleotide exchange factor)
- BIRC3 (baculoviral IAP repeat containing 3)
- EXOC6B (exocyst complex component 6B)
- PUM2 (pumilio RNA binding family member 2)
- CARD16 (caspase recruitment domain family member 16)
- UBR4 (ubiquitin protein ligase E3 component n-recognin 4)
- MYPN (myopalladin)
- RCOR1 (REST corepressor 1)
- TBL1XR1 (TBL1X/Y related 1)
- VPS8 (VPS8 subunit of CORVET complex)
- CSNK1A1 (casein kinase 1 alpha 1)
- TMCC1 (transmembrane and coiled-coil domain family 1)
- MBNL1 (muscleblind like splicing regulator 1)
- YAP1 (Yes1 associated transcriptional regulator)
- RAP1B (RAP1B, member of RAS oncogene family)
- TNRC6C (trinucleotide repeat containing adaptor 6C)
- AXIN2 (axin 2)
- KDM6A (lysine demethylase 6A)
- PICALM (phosphatidylinositol binding clathrin assembly protein)
- RALGAPB (Ral GTPase activating protein non-catalytic subunit beta)
- TSC22D2 (TSC22 domain family member 2)
- PSME4 (proteasome activator subunit 4)
- DSCAM (DS cell adhesion molecule)
- MYH9 (myosin heavy chain 9)
- AEBP2 (AE binding protein 2)
- NFIB (nuclear factor I B)
- EGLN1 (egl-9 family hypoxia inducible factor 1)

Decreased expression (100):
- GAPDH (glyceraldehyde-3-phosphate dehydrogenase)
- HSP90B1 (heat shock protein 90 beta family member 1)
- ACTG1 (actin gamma 1)
- VIM (vimentin)
- KPNB1 (karyopherin subunit beta 1)
- CUBN (cubilin)
- ALDH1A1 (aldehyde dehydrogenase 1 family member A1)
- MKI67 (marker of proliferation Ki-67)
- IFIH1 (interferon induced with helicase C domain 1)
- TPT1 (tumor protein, translationally-controlled 1)
- PTMA (prothymosin alpha)
- HSPA5 (heat shock protein family A (Hsp70) member 5)
- RPL35A (ribosomal protein L35a)
- SERPINB2 (serpin family B member 2)
- CCND1 (cyclin D1)
- TMEM123 (transmembrane protein 123)
- SLC38A1 (solute carrier family 38 member 1)
- RPS6 (ribosomal protein S6)
- S100A10 (S100 calcium binding protein A10)
- VDAC1 (voltage dependent anion channel 1)
- HSPD1 (heat shock protein family D (Hsp60) member 1)
- TPM4 (tropomyosin 4)
- HSP90AA1 (heat shock protein 90 alpha family class A member 1)
- RPL38 (ribosomal protein L38)
- CANX (calnexin)
- AHNAK (AHNAK nucleoprotein)
- RSL1D1 (ribosomal L1 domain containing 1)
- NHSL1 (NHS like 1)
- PDIA3 (protein disulfide isomerase family A member 3)
- TMEM41B (transmembrane protein 41B)
- MYL12A (myosin light chain 12A)
- CAVIN1 (caveolae associated protein 1)
- PITPNC1 (phosphatidylinositol transfer protein cytoplasmic 1)
- S100A6 (S100 calcium binding protein A6)
- LRRTM4 (leucine rich repeat transmembrane neuronal 4)
- ASPH (aspartate beta-hydroxylase)
- TM4SF1 (transmembrane 4 L six family member 1)
- ANXA1 (annexin A1)
- WDR45B (WD repeat domain 45B)
- RPL34 (ribosomal protein L34)
- BRI3BP (BRI3 binding protein)
- TUBB (tubulin beta class I)
- HSPB1 (heat shock protein family B (small) member 1)
- DEK (DEK proto-oncogene)
- AKAP12 (A-kinase anchoring protein 12)
- RPS27A (ribosomal protein S27a)
- GNAS (GNAS complex locus)
- ACTR2 (actin related protein 2)
- HMGB1 (high mobility group box 1)
- ERO1A (endoplasmic reticulum oxidoreductase 1 alpha)
- GCG (glucagon)
- FAM110C (family with sequence similarity 110 member C)
- UBTF (upstream binding transcription factor)
- CALM2 (calmodulin 2)
- SCD (stearoyl-CoA desaturase)
- RPS13 (ribosomal protein S13)
- SMURF2 (SMAD specific E3 ubiquitin protein ligase 2)
- MYL12B (myosin light chain 12B)
- RAB1A (RAB1A, member RAS oncogene family)
- MTAP (methylthioadenosine phosphorylase)
- TANC2 (tetratricopeptide repeat, ankyrin repeat and coiled-coil containing 2)
- TRMT112 (tRNA methyltransferase activator subunit 11-2)
- ARL6IP1 (ARL6 interacting reticulophagy regulator 1)
- ZFR (zinc finger RNA binding protein)
- RPS15 (ribosomal protein S15)
- FUS (FUS DNA/RNA binding protein)
- GFPT1 (glutamine--fructose-6-phosphate transaminase 1)
- KRR1 (KRR1 small subunit processome component)
- PA2G4 (proliferation-associated 2G4)
- EPCAM (epithelial cell adhesion molecule)
- CENPF (centromere protein F)
- WSB1 (WD repeat and SOCS box containing 1)
- KIF18B (kinesin family member 18B)
- ROCK2 (Rho associated coiled-coil containing protein kinase 2)
- TOP2A (DNA topoisomerase II alpha)
- SRGAP1 (SLIT-ROBO Rho GTPase activating protein 1)
- MATR3 (matrin 3)
- CHCHD2 (coiled-coil-helix-coiled-coil-helix domain containing 2)
- YWHAB (tyrosine 3-monooxygenase/tryptophan 5-monooxygenase activation protein beta)
- H1-0 (H1.0 linker histone)
- PRR11 (proline rich 11)
- PRDX1 (peroxiredoxin 1)
- SRP72 (signal recognition particle 72)
- ITGA2 (integrin subunit alpha 2)
- RPL37 (ribosomal protein L37)
- ARPC5 (actin related protein 2/3 complex subunit 5)
- RACK1 (receptor for activated C kinase 1)
- NAV3 (neuron navigator 3)
- RPS29 (ribosomal protein S29)
- NAP1L1 (nucleosome assembly protein 1 like 1)
- UBB (ubiquitin B)
- SMC4 (structural maintenance of chromosomes 4)
- LMAN1 (lectin, mannose binding 1)
- RPLP0 (ribosomal protein lateral stalk subunit P0)
- RPL6 (ribosomal protein L6)
- RPS21 (ribosomal protein S21)
- RPS24 (ribosomal protein S24)
- ARPC2 (actin related protein 2/3 complex subunit 2)
- PPM1G (protein phosphatase, Mg2+/Mn2+ dependent 1G)
- CAP1 (cyclase associated actin cytoskeleton regulatory protein 1)
